Prk1 Pkn1 Migration Androgen-Independent GSE64082 1
Homo sapiens, Enrichr library RNAseq Automatic GEO Signatures Human

Study: GSE64082
Set type: genes differentially expressed between conditions of a GEO RNA-seq study

Up-regulated or higher (250):
AATF ABCE1 AC005363.9 ACSL4 ADAMTS1 ADGRB3 AKTIP ALG9 ALMS1 AMD1 ANK2 ANKRD33B ANKRD46 ANP32A ARV1 ASH1L ASPSCR1 ATF3 ATP11A B3GNT2 B4GALT1 C18orf32 C19orf12 CALCRL CALR
CAPZA2 CASP7 CATSPERQ CBS CCDC85A CDIN1 CEP170 CGGBP1 CHMP3 CLGN CMAS CNOT11 COL24A1 COPG2 CPEB2 CSNK2A2 CTD-2369P2.12 CXCL2 CXCL3 DCBLD1 DDI2 DDX21 DHCR24 DNAJA1 DNAJC6
DPH1 DPY19L4 DROSHA DSEL EDEM1 EFR3A ELMO2 ELOVL6 EML5 ENOX2 EOGT EPHA3 ERBB3 ERC1 FAF1 FAM168B FAM217B FAM32A FAM8A1 FAM91A1 FBXL12 FBXO21 FGFRL1 FITM2 FKBP9
FRRS1 FRS2 GAN GDAP1 GNG12 GNPDA1 GOLGA1 GORASP2 GOT2 GPR107 GPR63 GPX8 GRB2 GRPEL2 GSTZ1 GTF3A GUF1 GXYLT1 H2BC8 HAPSTR1 HDAC6 HERPUD1 HIGD1A HSBP1 IDH1
IFT80 IL6R INIP INSIG1 IREB2 JKAMP KATNAL1 KCNJ6 KCNK1 KCNK10 KIAA0513 KIF23 KIF3B KIF5B LAMTOR1 LANCL1 LATS1 LBR LEPROT LIPA LSM14B LTN1 MAGT1 MAP1LC3B MAP2K6
MAP9 MAPK6 MCFD2 MEF2A MEGF9 MEIS2 NFE2L2 NIBAN1 NPAS3 NSUN2 NUPR1 ORMDL3 OSTM1 OTUD3 P4HB PANX2 PBXIP1 PEG10 PFDN4 PI4K2A PIKFYVE PIR PLEKHB2 PLEKHH1 PLEKHM3
POGLUT2 POLR2M POM121 PPIL1 PPP1R12A PPP3CB PRRG4 PTP4A1 PTP4A2 RAB27B RAD51AP1 RALGPS1 RBM41 RBM48 RBPJ RDH11 RGS4 RIMBP3B RNF11 RPL21P119 RPL26L1 RPTOR SAMD8 SAMHD1 SCPEP1
SEL1L SEPHS2 SEPTIN8 SESN3 SETX SGK3 SH3GL1 SHC1 SKA2 SKP1 SLC17A5 SLC18B1 SLC23A2 SLC35B4 SLC38A12 SLC41A3 SLC44A1 SLC9A6 SMC2 SMIM10L1 SMIM13 SON SPCS2P4 SPCS3 SPOPL
STAU2 STIM2 STIMATE STS STX8 SYNJ1 TBL1X TCAF1 TES TFAM TGFBR3 THUMPD1 TIMP2 TM9SF4 TMEM254 TMX3 TNIK TNKS TNPO3 TPD52L2 TRIM16L TSR2 TXNRD1 UBE2E3 UBE3B
UBE4B USP16 USP6NL UTP11 UTS2B VMA21 VPS26A VPS41 VRK1 WDR17 WIPF2 XPR1 YOD1 ZACN ZCCHC9 ZFYVE26 ZMPSTE24 ZNF138 ZNF468 ZNF678 ZNF704 ZNF708 ZNF721 ZNF804B ZRANB3

Down-regulated or lower (250):
AAK1, ABCA1, ABCC4, ACP6, ADGRG1, AFAP1, AGR2, AHNAK, AHNAK2, AIDA, ANKRD36C, ANXA10, ANXA3, ANXA7, APP, ARHGAP21, ARHGDIB, ARID1A, ARMC9, ARRB1, ATP2A2, B3GNT7, BCAR3, BCL6, BMP6,
BOD1, C5, CABLES1, CAST, CCDC86, CCN1, CCN2, CD55, CDC42EP2, CDH3, CDKN1A, CDKN2B, CEMIP, CERCAM, CHCHD4, CIZ1, CLDN4, CLU, CMTM7, CRABP2, CREB3L1, CTD-3214H19.4, CYB5R2, DBNDD2, DCAF7,
DDR1, DHX32, DKK1, DLG5, DUSP4, DUSP5, DUSP6, EEIG2, EFNB1, ELOVL5, ENAH, ENC1, EPHA2, EPHB2, F11R, F2RL1, FAR2, FERMT1, FJX1, FN1, FOXA1, FOXL1, FST, FUS, FZD4,
G0S2, GABRP, GBA2, GFPT2, GLI3, GLRX, GPAT3, GSPT1, HAS3, HEG1, HHLA1, HIPK1, HIPK3, HIVEP2, HMGB2, HNRNPUL1, HR, HSD17B2, IER3, IFI30, IFNGR2, IGFBP4, INAVA, INHBA, INPP5A,
IQSEC1, ITGA2, ITGA3, ITGA6, ITGB4, ITPRIPL2, JAG1, JUP, KCNMA1, KCNN4, KDM1B, KDR, KPNA3, KRT18, KRT19, KRT8, LARS2, LFNG, LIF, LOXL2, LPXN, LRATD1, LRRK1, MALL, MAML2,
MAML3, MBTPS2, MCL1, MEA1, MED12, MED15, MGLL, MILR1, MISP, MLXIP, MSMP, MTCL1, MUC2, MUC5AC, MUC5B, MYADM, NCOA1, NCOA6, NDRG1, NHERF2, NID1, NLRP3, NOG, NT5E, OTULINL,
PAF1, PAK4, PAPOLA, PDK4, PDLIM1, PHC2, PKN1, PLAU, PLCD3, PLEK2, PMM2, PODXL, PPDPF, PPL, PPP1R14B, PRELID1, PRKCD, PRTG, PSME4, PTPN14, PTPRH, PXN, PYGB, R3HDM1, RAD23A,
RAD23B, RAI14, RAP2A, RCC1, RDH10, REG4, RFX5, RHNO1, RHOF, ROBO1, ROCK2, RPL28, S100A16, SCARA3, SCGB3A2, SCUBE3, SEL1L3, SERPINB1, SERPINB6, SERPIND1, SH3PXD2A, SIDT1, SIPA1L1, SLAIN2, SLC20A1,
SLFN5, SMG7, SNTB2, SOD3, SPDEF, SPINK5, SPRY4, SPTB, SPTSSB, SQOR, SRP14, SYT9, TAF12, TAF4B, TCF7L2, TGFB1, TJP2, TJP3, TM4SF1, TMEM127, TNFRSF12A, TNS2, TNS4, TOB1, TOMM34,
TOX2, TRERF1, TRIM14, TRIM8, TRIP13, TRNP1, TRPC4AP, TSC22D1, TSPAN1, TUBA1A, TUBA1B, TUBB, TXNIP, U2AF2, UBE2F, UBP1, UQCRC1, UQCRC2, VIM, VMP1, VSIG1, WNK4, WNT3, YBX3, ZFYVE21
